Gene list: AD-18-VX25_1uM
Species: Homo sapiens
Database: Harmonizome dataset NIBR DRUG-seq U2OS MoA Box Gene Expression Profiles
Description: Dose=1uM, Arecoline, Muscarinic Receptor Agonists;Potassium Channel Subfamily K Member 18 (TRESK KCNK18) Blockers targeting CHRM1, CHRM2, CHRM3, CHRM4, CHRM5, KCNK18 (Novartis, 2230)
Link: https://pubchem.ncbi.nlm.nih.gov/compound/2230
Set type: drug perturbation
Association: gene-drug perturbation associations by differential expression of gene following drug perturbation
Measurement: gene expression by RNA-seq

Increased expression (19):
NME1 SPCS1 RPL31 CDC20 RPS28 BLVRB MCM5 ELOB S100A11 RPLP2 PPDPF UBC FAU HBA2 CCNI CUTA RBM3 RPL35 TUBB4B

Decreased expression (5):
TSC22D4, PHETA1, SLC35F2, SERPINH1, DNAJA4
